Organism: Homo sapiens
Source: Enrichr library Proteomics Drug Atlas 2023
Set type: proteins whose abundance changes after treatment with a compound
Resource: https://www.nature.com/articles/s41587-022-01539-0

Up-regulated or higher (146):
- ABCA7 (ATP binding cassette subfamily A member 7)
- ABITRAM (actin binding transcription modulator)
- AKAP6 (A-kinase anchoring protein 6)
- AKT1S1 (AKT1 substrate 1)
- ALG13 (ALG13 UDP-N-acetylglucosaminyltransferase subunit)
- ANO8 (anoctamin 8)
- APBA3 (amyloid beta precursor protein binding family A member 3)
- ARHGAP22 (Rho GTPase activating protein 22)
- ARHGEF17 (Rho guanine nucleotide exchange factor 17)
- ASPHD2 (aspartate beta-hydroxylase domain containing 2)
- ATG3 (autophagy related 3)
- ATG4D (autophagy related 4D cysteine peptidase)
- BET1 (Bet1 golgi vesicular membrane trafficking protein)
- BHLHE40 (basic helix-loop-helix family member e40)
- BOLA1 (bolA family member 1)
- BSDC1 (BSD domain containing 1)
- CCDC97 (coiled-coil domain containing 97)
- CDC34 (cell division cycle 34, ubiquitin conjugating enzyme)
- CDCA7 (cell division cycle associated 7)
- CDKN3 (cyclin dependent kinase inhibitor 3)
- CENPK (centromere protein K)
- CENPL (centromere protein L)
- CIAO2B (cytosolic iron-sulfur assembly component 2B)
- CNST (consortin, connexin sorting protein)
- COA4 (cytochrome c oxidase assembly factor 4 homolog)
- COA5 (cytochrome c oxidase assembly factor 5)
- COQ4 (coenzyme Q4)
- CORO2B (coronin 2B)
- CYBA (cytochrome b-245 alpha chain)
- DAB2IP (DAB2 interacting protein)
- DCBLD1 (discoidin, CUB and LCCL domain containing 1)
- DESI1 (desumoylating isopeptidase 1)
- DHRS3 (dehydrogenase/reductase 3)
- DPY30 (dpy-30 histone methyltransferase complex regulatory subunit)
- DYNLT1 (dynein light chain Tctex-type 1)
- EEF1B2 (eukaryotic translation elongation factor 1 beta 2)
- ELF3 (E74 like ETS transcription factor 3)
- ESYT2 (extended synaptotagmin 2)
- FAM135A (family with sequence similarity 135 member A)
- FAR1 (fatty acyl-CoA reductase 1)
- FAR2 (fatty acyl-CoA reductase 2)
- FBF1 (Fas binding factor 1)
- FGF2 (fibroblast growth factor 2)
- FKBP1A (FKBP prolyl isomerase 1A)
- FKBP4 (FKBP prolyl isomerase 4)
- FKBPL (FKBP prolyl isomerase like)
- FUBP1 (far upstream element binding protein 1)
- GINS4 (GINS complex subunit 4)
- GK5 (glycerol kinase 5)
- GPATCH2L (G-patch domain containing 2 like)
- GPR179 (G protein-coupled receptor 179)
- H1-5 (H1.5 linker histone, cluster member)
- HDAC1 (histone deacetylase 1)
- HHEX (hematopoietically expressed homeobox)
- HMGB2 (high mobility group box 2)
- HNRNPA1 (heterogeneous nuclear ribonucleoprotein A1)
- HPCAL4 (hippocalcin like 4)
- HYPK (huntingtin interacting protein K)
- ISCA2 (iron-sulfur cluster assembly 2)
- JDP2 (Jun dimerization protein 2)
- JMJD6 (jumonji domain containing 6, arginine demethylase and lysine hydroxylase)
- KIF21B (kinesin family member 21B)
- KLHL29 (kelch like family member 29)
- LIN7A (lin-7 cell polarity scaffold A)
- LSM3 (LSM3 homolog, U6 small nuclear RNA and mRNA degradation associated)
- LSM7 (LSM7 homolog, U6 small nuclear RNA and mRNA degradation associated)
- MAGEA6 (MAGE family member A6)
- MAT1A (methionine adenosyltransferase 1A)
- MAT2A (methionine adenosyltransferase 2A)
- MEMO1 (mediator of cell motility 1)
- MIEN1 (migration and invasion enhancer 1)
- MRPL50 (mitochondrial ribosomal protein L50)
- NAPB (NSF attachment protein beta)
- NAV2 (neuron navigator 2)
- NDUFAB1 (NADH:ubiquinone oxidoreductase subunit AB1)
- NR2C2AP (nuclear receptor 2C2 associated protein)
- NUP43 (nucleoporin 43)
- OSMR (oncostatin M receptor)
- PAFAH1B2 (platelet activating factor acetylhydrolase 1b catalytic subunit 2)
- PCGF6 (polycomb group ring finger 6)
- PDCD2L (programmed cell death 2 like)
- PDIA4 (protein disulfide isomerase family A member 4)
- PEA15 (proliferation and apoptosis adaptor protein 15)
- PEX5 (peroxisomal biogenesis factor 5)
- PIP5K1A (phosphatidylinositol-4-phosphate 5-kinase type 1 alpha)
- PLIN2 (perilipin 2)
- PNPO (pyridoxamine 5'-phosphate oxidase)
- POLQ (DNA polymerase theta)
- PPP3R1 (protein phosphatase 3 regulatory subunit B, alpha)
- PRKAA2 (protein kinase AMP-activated catalytic subunit alpha 2)
- PSMG4 (proteasome assembly chaperone 4)
- RAD1 (RAD1 checkpoint DNA exonuclease)
- RANBP1 (RAN binding protein 1)
- RCN2 (reticulocalbin 2)
- RETREG2 (reticulophagy regulator family member 2)
- RGN (regucalcin)
- RNF126 (ring finger protein 126)
- RPE (ribulose-5-phosphate-3-epimerase)
- RPL26 (ribosomal protein L26)
- RPL30 (ribosomal protein L30)
- RPL37A (ribosomal protein L37a)
- RPS27L (ribosomal protein S27 like)
- RWDD1 (RWD domain containing 1)
- S100A4 (S100 calcium binding protein A4)
- SDF2 (stromal cell derived factor 2)
- SEMA6B (semaphorin 6B)
- SGSH (N-sulfoglucosamine sulfohydrolase)
- SIAH1 (siah E3 ubiquitin protein ligase 1)
- SLC26A2 (solute carrier family 26 member 2)
- SLC2A13 (solute carrier family 2 member 13)
- SLC31A1 (solute carrier family 31 member 1)
- SLC41A2 (solute carrier family 41 member 2)
- SLC4A3 (solute carrier family 4 member 3)
- SLC6A9 (solute carrier family 6 member 9)
- SLC7A5 (solute carrier family 7 member 5)
- SNTB1 (syntrophin beta 1)
- SNU13 (small nuclear ribonucleoprotein 13)
- SNX19 (sorting nexin 19)
- SP100 (SP100 nuclear body protein)
- SPC24 (SPC24 component of NDC80 kinetochore complex)
- SRXN1 (sulfiredoxin 1)
- STOML1 (stomatin like 1)
- SYAP1 (synapse associated protein 1)
- TFR2 (transferrin receptor 2)
- TIGD1 (tigger transposable element derived 1)
- TNNC2 (troponin C2, fast skeletal type)
- TPM2 (tropomyosin 2)
- TTC1 (tetratricopeptide repeat domain 1)
- TTN (titin)
- TUBE1 (tubulin epsilon 1)
- UBE2A (ubiquitin conjugating enzyme E2 A)
- WDR5B (WD repeat domain 5B)
- XBP1 (X-box binding protein 1)
- XTBD1 (XRN2 binding domain containing 1)
- ZCCHC14 (zinc finger CCHC-type containing 14)
- ZDHHC3 (zDHHC palmitoyltransferase 3)
- ZFP36L2 (ZFP36 like 2 zinc finger CCCH-type)
- ZFYVE19 (zinc finger FYVE-type containing 19)
- ZGRF1 (zinc finger GRF-type containing 1)
- ZNF142 (zinc finger protein 142)
- ZNF275 (zinc finger protein 275)
- ZNF460 (zinc finger protein 460)
- ZNF564 (zinc finger protein 564)
- ZNF584 (zinc finger protein 584)
- ZNF808 (zinc finger protein 808)
- ZNRF1 (zinc and ring finger 1)

Down-regulated or lower (147):
- ABCD4 (ATP binding cassette subfamily D member 4)
- FAM219B (family with sequence similarity 219 member B)
- HAL (histidine ammonia-lyase)
- FGFBP1 (fibroblast growth factor binding protein 1)
- AP1S2 (adaptor related protein complex 1 subunit sigma 2)
- OPA3 (outer mitochondrial membrane lipid metabolism regulator OPA3)
- TMPPE (transmembrane protein with metallophosphoesterase domain)
- PIP4P1 (phosphatidylinositol-4,5-bisphosphate 4-phosphatase 1)
- PPP1R15A (protein phosphatase 1 regulatory subunit 15A)
- REST (RE1 silencing transcription factor)
- DGAT1 (diacylglycerol O-acyltransferase 1)
- NUDT14 (nudix hydrolase 14)
- ANTXR1 (ANTXR cell adhesion molecule 1)
- METTL25 (methyltransferase like 25)
- TSC22D2 (TSC22 domain family member 2)
- SLC2A4RG (SLC2A4 regulator)
- UHMK1 (U2AF homology motif kinase 1)
- ARL15 (ARF like GTPase 15)
- CTHRC1 (collagen triple helix repeat containing 1)
- HEXIM2 (HEXIM P-TEFb complex subunit 2)
- UBTD1 (ubiquitin domain containing 1)
- ANKRD24 (ankyrin repeat domain 24)
- VGF (VGF nerve growth factor inducible)
- KLHL9 (kelch like family member 9)
- AASS (aminoadipate-semialdehyde synthase)
- SBSN (suprabasin)
- AZGP1 (alpha-2-glycoprotein 1, zinc-binding)
- NDFIP1 (Nedd4 family interacting protein 1)
- TYSND1 (trypsin like peroxisomal matrix peptidase 1)
- FN1 (fibronectin 1)
- RGL2 (ral guanine nucleotide dissociation stimulator like 2)
- MFSD6 (major facilitator superfamily domain containing 6)
- SETD5 (SET domain containing 5)
- ZFYVE26 (zinc finger FYVE-type containing 26)
- USP20 (ubiquitin specific peptidase 20)
- SLC25A26 (solute carrier family 25 member 26)
- IQCE (IQ motif containing E)
- HSPG2 (heparan sulfate proteoglycan 2)
- PEX26 (peroxisomal biogenesis factor 26)
- ZBED6 (zinc finger BED-type containing 6)
- TMEM59 (transmembrane protein 59)
- MID2 (midline 2)
- ZNF551 (zinc finger protein 551)
- PIP (prolactin induced protein)
- SNTA1 (syntrophin alpha 1)
- DNM1 (dynamin 1)
- ARHGEF10L (Rho guanine nucleotide exchange factor 10 like)
- LEPROTL1 (leptin receptor overlapping transcript like 1)
- MYH15 (myosin heavy chain 15)
- SLMAP (sarcolemma associated protein)
- MERTK (MER proto-oncogene, tyrosine kinase)
- RHBDF1 (rhomboid 5 homolog 1)
- MDM2 (MDM2 proto-oncogene)
- NADK (NAD kinase)
- LAMB2 (laminin subunit beta 2)
- YIF1A (Yip1 interacting factor homolog A, membrane trafficking protein)
- NEU1 (neuraminidase 1)
- FGB (fibrinogen beta chain)
- NR4A1 (nuclear receptor subfamily 4 group A member 1)
- LIPH (lipase H)
- LPIN1 (lipin 1)
- AZI2 (5-azacytidine induced 2)
- SLC49A4 (solute carrier family 49 member 4)
- TP53 (tumor protein p53)
- ODF2L (outer dense fiber of sperm tails 2 like)
- GATA2 (GATA binding protein 2)
- NR4A2 (nuclear receptor subfamily 4 group A member 2)
- SAXO6 (stabilizer of axonemal microtubules 6)
- F13A1 (coagulation factor XIII A chain)
- NDRG1 (N-myc downstream regulated 1)
- FDFT1 (farnesyl-diphosphate farnesyltransferase 1)
- SRCIN1 (SRC kinase signaling inhibitor 1)
- FAM161A (FAM161 centrosomal protein A)
- MAN2A2 (mannosidase alpha class 2A member 2)
- GLMP (glycosylated lysosomal membrane protein)
- FKRP (fukutin related protein)
- KBTBD11 (kelch repeat and BTB domain containing 11)
- ALS2CL (ALS2 C-terminal like)
- ALDH1L2 (aldehyde dehydrogenase 1 family member L2)
- SRPX (sushi repeat containing protein X-linked)
- USP43 (ubiquitin specific peptidase 43)
- ACTN3 (actinin alpha 3)
- TROAP (trophinin associated protein)
- SPRED1 (sprouty related EVH1 domain containing 1)
- TMEM98 (transmembrane protein 98)
- NEMP1 (nuclear envelope integral membrane protein 1)
- DSE (dermatan sulfate epimerase)
- GPATCH3 (G-patch domain containing 3)
- F10 (coagulation factor X)
- HGFAC (HGF activator)
- LOXL2 (lysyl oxidase like 2)
- ATF3 (activating transcription factor 3)
- ZKSCAN2 (zinc finger with KRAB and SCAN domains 2)
- ZNF700 (zinc finger protein 700)
- CUL7 (cullin 7)
- F5 (coagulation factor V)
- SERAC1 (serine active site containing 1)
- TRAM2 (translocation associated membrane protein 2)
- SDHAF3 (succinate dehydrogenase complex assembly factor 3)
- ALDH1A1 (aldehyde dehydrogenase 1 family member A1)
- ZNF12 (zinc finger protein 12)
- NCOA4 (nuclear receptor coactivator 4)
- FTL (ferritin light chain)
- FGFR4 (fibroblast growth factor receptor 4)
- CDX2 (caudal type homeobox 2)
- LRFN3 (leucine rich repeat and fibronectin type III domain containing 3)
- COL14A1 (collagen type XIV alpha 1 chain)
- CCDC167 (coiled-coil domain containing 167)
- IRF2 (interferon regulatory factor 2)
- RUBCN (rubicon autophagy regulator)
- BRD7 (bromodomain containing 7)
- HOXB7 (homeobox B7)
- C4BPA (complement component 4 binding protein alpha)
- YPEL5 (yippee like 5)
- BMP4 (bone morphogenetic protein 4)
- MTSS1 (MTSS I-BAR domain containing 1)
- MED22 (mediator complex subunit 22)
- USP45 (ubiquitin specific peptidase 45)
- PHACTR2 (phosphatase and actin regulator 2)
- HKDC1 (hexokinase domain containing 1)
- PRSS23 (serine protease 23)
- DPP4 (dipeptidyl peptidase 4)
- SLC7A11 (solute carrier family 7 member 11)
- TM7SF3 (transmembrane 7 superfamily member 3)
- ABTB1 (ankyrin repeat and BTB domain containing 1)
- LANCL3 (LanC like family member 3)
- ALDH3B1 (aldehyde dehydrogenase 3 family member B1)
- PHC1 (polyhomeotic homolog 1)
- SLC12A4 (solute carrier family 12 member 4)
- ARHGAP21 (Rho GTPase activating protein 21)
- NEBL (nebulette)
- SEPSECS (Sep (O-phosphoserine) tRNA:Sec (selenocysteine) tRNA synthase)
- TBC1D32 (TBC1 domain family member 32)
- ZMAT3 (zinc finger matrin-type 3)
- SIGIRR (single Ig and TIR domain containing)
- B3GNT3 (UDP-GlcNAc:betaGal beta-1,3-N-acetylglucosaminyltransferase 3)
- PIK3CD (phosphatidylinositol-4,5-bisphosphate 3-kinase catalytic subunit delta)
- MT1X (metallothionein 1X)
- TMEM64 (transmembrane protein 64)
- ZNF451 (zinc finger protein 451)
- HBA1 (hemoglobin subunit alpha 1)
- ZNF2 (zinc finger protein 2)
- UNC13A (unc-13 homolog A)
- COBL (cordon-bleu WH2 repeat protein)
- WHAMM (WASP homolog associated with actin, golgi membranes and microtubules)
- EPDR1 (ependymin related 1)
- DNAH2 (dynein axonemal heavy chain 2)

Set: A 1120
